Organism: Homo sapiens
Source: Harmonizome dataset CM4AI KOLF21J CRISPRi Gene Perturbation Atlas
Set type: gene perturbation
Association: gene-gene perturbation associations by differential expression of gene A following perturbation of gene B
Measurement: gene expression by RNA-seq

Increased expression (226):
RS1 GNLY KLRK1 CD19 IL22RA1 MILR1 ZNF467 HYAL4 RIMBP2 NOD2 OR10A2 SERPINA11 NAPSA MYBPHL OR2A25 FPR1 TBX20 SCARA5 WEE2 PDILT SBK3 XPNPEP2 HMGCLL1 LILRA6 OSR2
ASB12 S100A5 HBB KRT78 ATOH8 ADH6 MPL LGALS9 CLEC14A GRP KLLN F2 FABP12 CPB1 SFXN3 UNC45B NRROS CXCL2 RAPSN BHLHE40 HCST FSCN2 MROH2B TNS4 ETV2
FAM240C GGTA1 VN1R2 MGAT4D KRT80 CEACAM3 TMPRSS7 TMPRSS4 MYEOV ZNF441 PCP4L1 HTD2 SMIM38 CCN5 CPNE8-AS1 LOC124903372 H4C12 LHFPL7 IHO1 TERB1 CFAP157 CCDC190 RTL9 G6PC1 GATA3
OSTN ZIC4 UROC1 ZSWIM3 CHRD ERVFRD-1 TRIM60 PTGDR2 C4orf17 PTPRC ACTL10 OVOL3 BHLHA9 TBX3 CSF1 IL16 LGSN PNPLA1 BLNK GLIPR1L2 PIWIL3 SLC12A3 MYOT SCN7A IL12RB1
ANKRD62 SLC32A1 C11orf16 MEFV CLEC4D TRIM55 IRGM DRD2 MS4A7 HELT F11 UBQLNL ZNF703 CHRFAM7A PLA2G4D KCNC2 A3GALT2 ENDOU SEMG1 SLC25A31 GPR12 UTS2R SLCO2B1 SERPINB2 ESPNL
DYNC1I2 CNR2 AGXT TEX29 ZNF831 SLC18A1 GOLGA8N ERVV-2 MYLK2 MESP1 LY96 AICDA AGAP2 B4GALNT1 PRSS33 ZIM2 SLC38A3 TRIM7 ITGAD XCR1 SNTN RNASE1 CYP7A1 SMCO3 BIN2
C4BPA CIB3 ICAM5 CACNG3 C5orf46 SLCO1C1 NLRP8 RGPD5 TAS2R46 CHAD PSORS1C1 OR10G3 FAM9C PLA2G10 HIC1 CAMK1G TBC1D28 EPX RNASE6 NWD1 PIKFYVE TMPRSS11E H4C11 PRKCZ BOK
TOMM40L KPNA4 ABCD1 HCN2 RTCB COMMD7 EFCAB5 MTMR9 KDM2B MROH1 WDR62 FAT2 DNAJC25 TMEM132D MCTP2 RANBP3 ONECUT1 COL6A6 MSR1 USP25 CRIP2 PFN4 SFRP4 LPXN SEMA6B
CEP135 GPRIN3 NRSN1 PRKG1 DTNB NPTX2 NBPF26 MPRIP COQ5 KPNA1 MFSD11 SMIM19 CFAP57 ZNF493 TMEM181 PTPN6 TPST2 DNM1 WDR7 DDX55 YEATS4 ST7 EIF2B2 GRN C16orf95
IL1RAPL2

Decreased expression (117):
H2BC21, NABP1, DPYD, FUT1, SAMD14, RPL18, CXCL14, CORT, LIX1L, PCDH17, IQCC, C10orf143, VSTM2L, WDR24, MMP3, GPR78, ZMYND12, TMC8, ADAM33, NUTM2G, MST1, LANCL3, ADAT3, RGPD4, TSKS,
CLCNKA, MSC, TMEM150B, TTC29, PLAC1, ADGRG3, ALX1, TMOD4, RORC, CATSPERZ, ABLIM3, C20orf204, PDF, SPEF1, GJA9, RGS11, PARVG, RAB36, KLB, CD53, MRAP, DPPA3, ABCC8, SEC14L4, MTHFR,
PAH, ZMIZ2, FUCA1, ACAD8, CCZ1, SBDS, BTF3, PPP1R3F, RPLP2, AMOT, PARD6A, PLEKHJ1, ATG4B, PRDM14, NEBL, POLK, MEAK7, CRK, RCE1, KIFBP, CALB2, SHC3, DOCK4, SLC14A2, CDH6,
ERV3-1-ZNF117, LRAT, MOGS, TMEM258, CCDC32, SRRD, C5, SNAP23, ANKRD44, POU5F1, NUP43, PYCR1, EIF4A1, H3C1, SLC2A4, ABCG2, DCDC2, DPH1, DDX39A, CMAS, WDR89, CYCS, RFFL, TAFA2, ABHD17C,
WDR35, SLC36A4, S100PBP, CALM2, INTS8, RPL29, MAFA, TIGD6, MAP3K6, PPP1R3E, INO80D, GPAA1, RPL8, TMEM63B, LAMTOR3, CYP19A1, RBPJ

Gene list: POU3F3
POU class 3 homeobox 3. This gene encodes a POU-domain containing protein that functions as a transcription factor. The encoded protein recognizes an octamer sequence in the DNA of target genes. This protein may play a role in development of the nervous system. [provided by RefSeq, Apr 2015] (NCBI Entrez Gene Database, 5455)
